cetirizine-4231
Homo sapiens, Harmonizome dataset CMAP Signatures of Differentially Expressed Genes for Small Molecules

Set type: small molecule perturbation
Association: gene-small molecule associations by differential expression of gene following small molecule perturbation
Measurement: gene expression by microarray

Increased expression (99):
COLEC11, EIF3F, MAN1C1, PACRG, RGS5, PCDH17, PDE4D, ERC1, DMWD, HLA-DOA, TNFRSF13B, HTR1E, ZNF24, SIGLEC6, MMP3, NRF1, KMT2A, AFF2, ADAM22, CAVIN1, CALB2, RND2, CACNG1, MYBPC3, NR1H4,
ACSS3, TRIM3, LCOR, TRIM48, TTLL5, NR0B1, ADAM12, PLA2G5, ICA1, MYH11, CASR, NCAM1, DRC11, FOXP3, ADGRL2, ZNF154, MAPK10, PIPOX, TLE2, OCM2, APOA4, FGFR2, UBE2B, SMAD6, NPR1,
SLC24A1, PTPN21, FAM174B, IL1RN, FABP6, IGSF1, HOXB3, LRCH4, PSG11, CDH19, PHLDB1, GABRA3, MAP2, ADAM20, ACOT11, LY9, SAMD4B, LILRB3, FZD5, RHCE, HFE, RGS4, TMOD1, ITGB8, MYH2,
BTF3P11, SNX29, GPATCH4, KIF25, SFRP5, WDR55, RBFOX1, MAP2K5, NOS1, PRDM14, RMND5A, OMD, PCDHB17P, HPSE2, LRRC75B, RNF17, APOH, RAB6B, GPR63, PGP, A2M, GAS1, DCLK2, AQP4

Decreased expression (98):
- A1CF (APOBEC1 complementation factor)
- ADAM15 (ADAM metallopeptidase domain 15)
- AIM2 (absent in melanoma 2)
- ALKBH4 (alkB homolog 4, lysine demethylase)
- AMDHD2 (amidohydrolase domain containing 2)
- ANXA10 (annexin A10)
- ANXA2P1 (annexin A2 pseudogene 1)
- CAMKMT (calmodulin-lysine N-methyltransferase)
- CBL (Cbl proto-oncogene)
- CBR4 (carbonyl reductase 4)
- CCS (copper chaperone for superoxide dismutase)
- CD82 (CD82 molecule)
- CES3 (carboxylesterase 3)
- CLDN1 (claudin 1)
- CRYBB2P1 (crystallin beta B2 pseudogene 1)
- CSRNP3 (cysteine and serine rich nuclear protein 3)
- CXCR2 (C-X-C motif chemokine receptor 2)
- DGCR5 (DiGeorge syndrome critical region gene 5)
- DLK2 (delta like non-canonical Notch ligand 2)
- DNAJB2 (DnaJ heat shock protein family (Hsp40) member B2)
- DNM3 (dynamin 3)
- EDN1 (endothelin 1)
- EHF (ETS homologous factor)
- ERCC4 (ERCC excision repair 4, endonuclease catalytic subunit)
- ERO1B (endoplasmic reticulum oxidoreductase 1 beta)
- FBXL15 (F-box and leucine rich repeat protein 15)
- FBXW7 (F-box and WD repeat domain containing 7)
- GPX2 (glutathione peroxidase 2)
- GSTCD (glutathione S-transferase C-terminal domain containing)
- GUCY1B2 (guanylate cyclase 1 soluble subunit beta 2 (pseudogene))
- H1-6 (H1.6 linker histone, cluster member)
- H2BC17 (H2B clustered histone 17)
- H2BC9 (H2B clustered histone 9)
- HAMP (hepcidin antimicrobial peptide)
- HLA-DMA (major histocompatibility complex, class II, DM alpha)
- HOOK1 (hook microtubule tethering protein 1)
- HSD17B8 (hydroxysteroid 17-beta dehydrogenase 8)
- IDI2-AS1 (IDI2 antisense RNA 1)
- IFI6 (interferon alpha inducible protein 6)
- IFIT3 (interferon induced protein with tetratricopeptide repeats 3)
- IFT54 (intraflagellar transport 54)
- KCNN1 (potassium calcium-activated channel subfamily N member 1)
- KCNS3 (potassium voltage-gated channel modifier subfamily S member 3)
- KCTD17 (potassium channel tetramerization domain containing 17)
- KIF13B (kinesin family member 13B)
- KLHL25 (kelch like family member 25)
- KLRG1 (killer cell lectin like receptor G1)
- KMT5A (lysine methyltransferase 5A)
- KRT86 (keratin 86)
- LATS1 (large tumor suppressor kinase 1)
- LIME1 (Lck interacting transmembrane adaptor 1)
- LOC257152
- LRP3 (LDL receptor related protein 3)
- LRRC37A4P (leucine rich repeat containing 37 member A4, pseudogene)
- LRRC61 (leucine rich repeat containing 61)
- LRRK1 (leucine rich repeat kinase 1)
- MANBA (mannosidase beta)
- MBTPS2 (membrane bound transcription factor peptidase, site 2)
- MFSD6 (major facilitator superfamily domain containing 6)
- MYL12A (myosin light chain 12A)
- NOD1 (nucleotide binding oligomerization domain containing 1)
- NPFFR1 (neuropeptide FF receptor 1)
- NSD3 (nuclear receptor binding SET domain protein 3)
- NUS1P3 (NUS1 pseudogene 3)
- OPA3 (outer mitochondrial membrane lipid metabolism regulator OPA3)
- OTUB2 (OTU deubiquitinase, ubiquitin aldehyde binding 2)
- PAK3 (p21 (RAC1) activated kinase 3)
- PAX9 (paired box 9)
- PCDHGA10 (protocadherin gamma subfamily A, 10)
- PDE8B (phosphodiesterase 8B)
- PHEX (phosphate regulating endopeptidase X-linked)
- PLAC8 (placenta associated 8)
- PODNL1 (podocan like 1)
- POM121 (POM121 transmembrane nucleoporin)
- POMT2 (protein O-mannosyltransferase 2)
- PPP1R3C (protein phosphatase 1 regulatory subunit 3C)
- PRR4 (proline rich 4)
- PSMB9 (proteasome 20S subunit beta 9)
- PXMP4 (peroxisomal membrane protein 4)
- RAPGEFL1 (Rap guanine nucleotide exchange factor like 1)
- RNF126P1 (ring finger protein 126 pseudogene 1)
- RPS17P5 (ribosomal protein S17 pseudogene 5)
- RTL10 (retrotransposon Gag like 10)
- SCUBE3 (signal peptide, CUB domain and EGF like domain containing 3)
- SLC44A1 (solute carrier family 44 member 1)
- SMPDL3B (sphingomyelin phosphodiesterase acid like 3B)
- SMR3A (submaxillary gland androgen regulated protein 3A)
- SP1 (Sp1 transcription factor)
- STAG3 (STAG3 cohesin complex component)
- THAP7 (THAP domain containing 7)
- TINAGL1 (tubulointerstitial nephritis antigen like 1)
- TMEM242 (transmembrane protein 242)
- TOM1 (target of myb1 membrane trafficking protein)
- TRAC (T cell receptor alpha constant)
- TRAPPC13 (trafficking protein particle complex subunit 13)
- VASP (vasodilator stimulated phosphoprotein)
- VN1R1 (vomeronasal 1 receptor 1)
- ZNF492 (zinc finger protein 492)
